Organism: Mus musculus
Source: KnockTF
Method: differential expression after knockdown or knockout of a transcription factor or cofactor; direction is not given

Most changed genes, in the source's order (200):
Zscan4e Usp17lb Tcstv2c Usp17la Usp17le Zscan4a Pramel7 Zscan4c Zscan4f Tmem92 Zscan4d Arg2 C1qtnf9 Gm2027 Sp110 Pramel6 Slamf6 Vnn1 Otog Pnlip Usp17ld Mir540 Naalad2 Pkd2l1 Mir758
Spata2l Hdc Xlr5a Ubtfl1 Or6c5c Ido2 Itgb2 Timm8a2 Ms4a10 St8sia4 Mir466n Pram1 Cmya5 Dnm3 Adh4 Oc90 Gbp2 Asic3 Slc34a2 Cox7b2 Vsx2 Kcnf1 Tktl1 Zc3h12d Bhmt
Rgs6 Gypc Mir669p-2 4930412C18Rik Pinlyp Rnf150 Lyl1 Dusp13 Ldoc1 Etv2 Gh Or9a2 Ccser1 Clec2i Aqp8 Cd200 Hlx Igf2 Wif1 Tmprss6 Rasgrp3 Habp2 Igll1 Csf3r Ube2q2l
Cldn10 Dcdc2a Spef2 Cyp4f14 BC051142 H2-T10 Crisp1 Ddr2 Tmprss2 Mlana Mir467b Tktl2 Abcb11 Ciroz Klb Col28a1 AI593442 Neurog1 Ccdc175 1700018L02Rik Myh7 Mir669h Slfnlnc Rorc Mir297c
Magix Mir343 Osm Mir340 Mir431 Vdr Mx1 Galnt14 Loxhd1 Rhox10 Smtnl1 Ckm Rcsd1 Mir669b Cdkn2b Mir467a-2 4930539M17Rik Glt28d2 S100a14 Ndst3 Mapk10 Grid2 Cdh13 Foxg1 Mir380
Drc5 Spaca7b Mir669a-12 Abo Col25a1 Kpna7 Ntrk3 Gm6524 Nlrp4g Tuba3a Fut7 Clic3 Slc24a5 Vstm2l Negr1 Morn3 Irgc Gabra5 Maf Klhl40 Mir127 Itgb8 Kcne1 Lta Chac1
Obox6 Nxf2 Mir467a-1 Rem1 Xlr5b Prss23 Ppp1r14c Srgn Ptprb Spz1 Fbxo40 Mir466f-1 Mir297b Vrtn Asic4 Sphkap Ucma Ankrd63 Gm9 Rhox13 Mid2 Slc7a11 Dcst1 Rnf183 Tex38
Nr0b2 Ca6 Sema3a Wdr95 Spock3 Il17rb Sftpd Xirp1 Rdh1 Cdkn2a Mir466b-2 Atp8b1 Gsx2 Crygd Sp140 Dmrtc1b Hgd Slc22a20 Fkbp6 Mir466b-3 Hfe Cacna1c Hrk Gm8817 Syngr4

Perturbed factor: Ssrp1 (DataSet_11_296)
